# CPC012 A375 6H-mls-0390837.0001-10.0

Organism: Homo sapiens
Source: Enrichr library LINCS L1000 Chem Pert
Set type: genes differentially expressed after treatment with a drug or compound
Resource: https://clue.io/

Up-regulated or higher (27):
KANSL1L, C2orf68, CLN3, SYNGR3, IL16, ABCA1, CAPRIN1, ITGA5, PMAIP1, PTK2B, CD81, DNAH3, SMC1A, ANKRD12, C6orf62, APBB2, ERGIC3, LOXL1, EP300, ADRA1A, B3GALT1, CCDC25, ALDOB, RPAP1, CEP97,
SNHG20, VIPAS39

Down-regulated or lower (7):
- NPAS2 (neuronal PAS domain protein 2)
- GABBR2 (gamma-aminobutyric acid type B receptor subunit 2)
- APOE (apolipoprotein E)
- ATXN2L (ataxin 2 like)
- BZW1 (basic leucine zipper and W2 domains 1)
- ACOX1 (acyl-CoA oxidase 1)
- LDAH (lipid droplet associated hydrolase)
